# CRCGN015_MCF10A.TP53.M_24H:K07

Organism: Homo sapiens
Source: Harmonizome dataset Carcinogenome Chemical Perturbation Carcinogenicity Signatures
Set type: small molecule perturbation
Association: gene-small molecule perturbation associations by differential expression of gene following small molecule perturbation
Measurement: gene expression by L1000 assay

trichostatin-a 10.0 um perturbation at 24 h in MCF10A.TP53.M (Carcinogenome)

Increased expression (1000):
LGMN, RAP1GAP, FOXO4, PLA2G15, MCOLN1, WFS1, GAA, ST3GAL5, ALDOC, GET1, NUCB2, PHKG2, DNAJB2, DNM1, BNIP3L, PTPN1, HMOX1, STXBP1, TIMP2, KCTD5, DFFA, RMC1, FGFR4, VPS11, CDPF1,
CLBA1, RAB3A, NOSIP, FOS, INSIG1, TMEM50A, RNASE7, TBC1D10C, RTF2, RING1, SERPINE1, SNAP29, AAMDC, CARMIL1, HMG20B, CASP9, VPS8, CCNA1, YIPF1, DYRK3, POLD4, KLHL26, H2BC21, VAT1, IGF2R,
TCFL5, FIG4, STAT3, GNG7, TEX2, COMP, ATG2A, GNAI2, FCHO1, RBKS, SETD3, GDI1, CEMIP2, SPSB3, HECTD3, METRN, ALAS1, DNAJB1, STAT1, WDR19, CDK5, USP20, HDAC5, UBE4A, GOLGA7,
TM7SF2, TESK2, ARHGEF18, RAB4B, SQSTM1, LCMT1, EGR1, WDTC1, CTSA, DHX16, FAM117A, SENP2, ACLY, ATF3, TMEM59L, ANO10, ABCF3, ASB6, CDK5RAP3, SKIC2, PIK3R4, KCTD17, PKIG, MAP1LC3B, PGPEP1,
NFS1, CCDC92, KLHL21, ADRA2C, STIMATE, APBB1, DDX24, INSR, GMCL1, EFHC1, KATNB1, YJU2B, OCEL1, PBXIP1, STX7, GABARAPL2, MAST3, ATP6V1E1, PIK3R3, PPFIA3, SDF2, GALNS, WIPI1, TUBB4A, CALCOCO1,
GADD45B, INTS11, GCC1, LZTR1, GAL3ST4, TUFT1, AKR7A2, WRAP73, TTLL1, CCDC28A, BAHD1, PDE6D, ID2, NME5, PEPD, APLP1, ATG4B, ABHD6, HINFP, LIN37, SSBP2, LRPAP1, RNF114, SERPINI1, GNAZ,
FBXO2, DNAH3, TXNL4B, FDXR, IDUA, GRN, GAGE8, CYB5R5, FYN, ESS2, MAOB, CALU, PFKFB2, RASA4, TMEM53, ZNF331, KIFAP3, SLC25A4, ACAD10, HSD3B2, UNC5B, ACTR5, STX1A, CNPY4, CYB5R3,
NXPH4, MAPK8IP2, TUBB2B, SMYD3, ADGRL1, NISCH, RRAGD, ARFIP2, MAN1A1, CSRNP2, DCUN1D2, RSU1, PCBP3, ABCA7, SYP, KIF5C, ISG15, SLC25A44, PIGT, INHA, WASHC5, CCS, P4HA2, CMTR1, ELAVL3,
APBB3, SNTA1, PWWP3A, TRIM62, CIRBP, SPATA2L, KLHDC10, SYF2, CADM1, SLC31A1, MARCHF2, ALAD, BBLN, TSNAXIP1, CSPP1, UNC13A, SLC22A17, ATG101, WIPI2, DHCR7, ABCG1, SMPD1, TMEM74B, WIF1, TBC1D17,
ZBTB48, LILRB5, TKTL1, MFSD1, IZUMO4, OTUD3, LMF1, KIF3B, SLC67A1, IFT52, GNA11, TCTN1, JUND, CEP131, PHF20L1, XYLT1, SLC9A5, TMEM127, ACAA1, ATP6V0B, PAOX, SEPHS2, DHRS2, CKB, GCDH,
ATP1A3, TP53BP1, NPC1, ZC2HC1A, RAD17, MAPRE3, ATP6V1D, IGFBP3, ROGDI, FUCA1, KDM5A, CALCOCO2, CLEC16A, CLCN7, SDK2, IFT20, SCGN, FAH, CDKN1C, CANT1, MACIR, STX12, SNIP1, PZP, STIM1,
LSM14B, PIK3C3, TK2, PCDH17, ARSA, CDK5RAP1, NOCT, PI4KA, MSH5, NFKBIL1, CTSF, SLC2A6, ZDHHC14, MKNK1, NGFR, GOLGB1, ZNF79, WIPF2, ZBTB40, KCTD13, TMPRSS15, PIERCE1, SLC8B1, NXF2B, FXYD7,
CHGA, TUT1, IFT81, MAN2B1, BRD9, ABCB9, PIEZO2, BSDC1, GNS, SOX4, TRIM45, RER1, AGBL5, LMTK1, NIT1, POLG2, GLO1, ZER1, GPR137B, ACTL8, PREPL, CYB5R1, KLK1, MMP24OS, OGFOD2,
CTIF, UBTD1, TUSC2, KIAA0513, SNAI1, SLC25A20, NDNF, CDK19, ZNF280A, SNED1, NBAS, VIPAS39, ZNF394, COL11A1, RTN3, ARHGAP4, ASMTL, ANKS1A, PPME1, IFT27, PTPRN, UAP1L1, COG2, MAP3K3, MPPED1,
BICRA, IER3, TMEM41B, FKBP14, HLTF, SCARB1, CNNM2, MEGF8, STX5, PCMT1, HADHB, IRF2BP1, DNAI4, ZCCHC24, TRAPPC14, PLD3, STAT2, IFI6, CDK5R2, WDR45B, NIPSNAP1, POLR2J3, NME7, JCAD, DAB2,
ADCYAP1, PDZD7, TMUB2, TFRC, ENAH, CDK11A, MLF1, FAM8A1, QARS1, GSTM4, EPB41L2, ARHGAP9, MAPK8IP1, AKR1A1, PPP2R5E, FAM50A, PTTG1IP, BCL7B, PDK2, AGER, MACO1, NDRG3, FOSB, OSBPL9, H1-2,
LDHC, GSDMB, NAA11, HSPA1A, TPPP, UBE2L6, ENO2, RELB, SRP14, CUTA, GBA1, DRC9, LGALS8, RNF103, DDX27, AP3M2, TRAPPC6A, RBBP5, ABCA2, CACNA2D2, ACOT8, TOR1B, H2AC6, SPANXB1, EIF4G3,
CHMP1B, PPP1R11, TRIM36, MTMR14, RAB31, RPS6KC1, SPAG4, ANTXR1, CBX4, VPS16, IFT88, CFAP44, SHARPIN, YPEL5, ITIH5, PLEKHO2, HIP1R, TOP3B, MAPK3, PALM, GNL1, BNIP3, DGAT1, MMP1, DCAF13,
PLA2G6, MMAB, EIF2D, RASL11B, SEMA6D, HMGCL, INPP5K, ZMAT5, SH3GLB2, ZCCHC14, RAB6B, HEBP1, EFNA3, SH3BP5, GPX4, CEP72, EGFL7, GALT, COX7A2L, SPATA2, MLYCD, DHX57, MAPK8IP3, AP5Z1, TMEM135,
TEX14, RRAGA, IRF7, GPATCH2L, NDRG1, CACTIN, AKTIP, PAPSS1, TSPAN15, NAB2, DNAL4, VAMP7, WHR1, ANAPC2, PMM1, ZFYVE26, AKR7A3, NGB, ADRA2B, AMN, UFD1, TBPL1, TOM1, SHC2, TAF1C,
TRAFD1, NPC1L1, UCMA, CEP104, PYCR1, ASIC4, TRIM37, RPS6KA2, TSC1, KLHDC4, FASTKD5, CCL3L3, ACOT13, AP1B1, CHKA, PTPRT, TTLL7, TPST2, DMPK, MAGEB2, SLC36A1, ATMIN, CYP17A1, NRTN, RRAGC,
CACFD1, COL21A1, ZSWIM8, PPP1R15A, SSTR3, SLC7A9, CRX, CDIPT, WDR47, DHX40, MICALL2, SLC26A6, FTSJ3, MFAP1, ABHD17A, ITFG1, EXOC3, IQSEC3, AGO1, EIF4A2, DKKL1, H1-0, YPEL1, APOA4, MC4R,
WDR44, ZNF277, CEMIP, FARP2, COLGALT2, BBS9, NPTXR, TBC1D8B, PSENEN, TSPY2, UNC13B, ASAP3, LIN7B, DZANK1, ADARB2, PLCG2, FDFT1, SECISBP2, FTO, ACAD8, COG4, TTLL3, GSTM3, ZCWPW1, HSD17B8,
NHERF1, LOC112694756, EXTL2, ZNF660-ZNF197, FAM174B, HPCAL4, MADD, ZNF224, TLE6, CRLF1, MOSPD3, COMMD9, TAF4B, YIPF3, ITM2C, CLTCL1, CRYZL1, P2RX1, PNPLA2, MYLK, LRRN3, CCDC85B, GDAP2, CATSPER2, MC1R,
TMCO1, DCTN1, RNF122, NR4A3, GCAT, COL1A1, CD3E, EXTL1, GPR37L1, CIB2, BMP4, VSIG2, CTR9, FGF9, NFIL3, RAB11FIP1, SLC31A2, PFKFB3, ATP1B1, ASAH1, MNX1, PEX16, ABCD3, DHX58, CYP21A2,
TSHZ2, BMP5, DMXL2, NPHP4, SS18L1, KIAA0040, RNF25, CTAG2, WDR7, OSBPL2, PSMD4, VRK3, PRSS53, DLX2, NALF1, SSPN, SEZ6L2, MBTPS1, C2CD2L, PHF1, COLQ, ZBTB22, PTP4A3, DLGAP4, CLCN6,
BSCL2, RBM6, ZNF304, STK38L, DIABLO, RNLS, SNPH, PACS2, OSBP, TRAK2, IQCC, TLR5, ABCA1, ZNF212, LMCD1, CHMP5, NEDD9, SERPINA5, SYN1, MUC13, CRBN, APH1B, PSEN2, SLC38A12, MAPRE2,
BIRC7, ATOX1, TMEM231, GSTA3, MMP24-AS1-EDEM2, SREBF1, CMKLR1, ZDHHC11B, EOLA1, CELF3, PHKA2, HABP4, CETN2, CYP11B2, ARL8B, TSG101, VKORC1, TTLL10, DOK7, DNAI1, TTBK2, BBOF1, CT55, PIP5K1C, BMP3,
KIF1B, BCL9, ZKSCAN5, EPHX1, LZTFL1, RASA4B, AMPD2, SH3BP4, ACP5, MTOR, TYW1, LAMC3, RENBP, SLC37A4, FAT1, PLPPR2, TNFSF9, CDKN2D, EGFL6, SPG11, SF3B5, TLN2, SPRING1, FAM90A1, PLXNB3,
ST8SIA5, LIMD2, ZNRF4, SLC7A7, TSPAN7, DGCR2, ACD, HUNK, TMEM184B, ZNF768, SIK2, SAP25, SLC19A3, SLC9A3, GPATCH3, ZFR2, TTC3, KCNK3, INS, CSF1R, PSMD2, SEMA4F, ZNF444, UBXN1, PMP22,
KRT3, IFT54, NEO1, BTBD3, DDR2, CLCN2, SRP54, ZNF324, DAAM2, SSR3, RUNX1, CRYGB, RUBCN, TFDP2, CLUL1, ANKRD11, BAIAP3, GJB1, CCDC57, SCPEP1, KIFC3, SDC3, NR4A1, OXT, GPR162,
SLC25A1, FGD6, SEMA3A, CCPG1, MICU1, TMEM59, WFDC1, RB1CC1, ATOSB, GPC1, PKD1, VASH1, ARPIN-AP3S2, SEC22B, CPB1, CYP4F12, EDC4, CBX7, HRH3, TNRC6B, OSGIN1, CYP11A1, CEBPA, NDUFB5, MAP6D1,
VAV1, GLRX, VWA5A, OTUB2, TSGA10, WNT11, CD101, DNAAF11, SPSB1, MARCHF3, DDX19B, ARHGAP32, ARMC1, SMARCA1, KHDRBS2, SH3GL3, NTRK1, KCNJ5, COLEC12, LAIR1, MARK4, TWIST1, CFAP69, HPS5, ULK1,
RFPL3, SIN3B, NSF, SCAMP5, PSG7, DNAH2, NR0B2, PPP2R5B, IRF1, PRR36, ZNF446, DMAP1, RINT1, ZSCAN5A, TNFRSF13B, GARRE1, ASCL3, HEATR6, CCDC30, CD55, CRNKL1, ARFGAP1, CCNL2, CARD9, BTNL3,
TBXA2R, MYL10, B3GAT3, KIDINS220, KIF17, HMBOX1, PLAC1, BIN3, MED23, KDM6B, EFR3B, DDTL, YBX2, DGCR6L, GALNT10, KYAT1, ROM1, NAGK, KRT12, P3H1, ARID5A, DNALI1, BUD31, GM2A, WHRN,
DSTN, VAMP1, HDAC3, PSPN, OLR1, DGKD, MYLIP, CST8, C6orf89, DNAJC6, GNB5, RASGRP2, TCN2, RGN, GIGYF2, SLC17A7, OGDHL, RABGEF1, MSI1, LSG1, SIRT4, AKAP4, CFAP410, DOK1, ALKBH1,
ZNF14, ZNF205, AMHR2, CEND1, AICDA, SMIM29, SDHA, PAFAH1B3, FNDC4, SEMA6B, COG5, CYP11B1, SLC28A1, TRIB1, SLC34A1, DNMT3A, RAB3B, ZDHHC7, CPSF4, ERI3, CFAP45, NCF2, COL5A1, NECAP2, P4HB,
CEBPE, GCC2, WASF1, VPS39, POM121, CUL7, HSD17B1, TCP11, PRMT7, DDX19A, ARL3, C2CD3, KCNS3, HERC1, RAB5C, DAPK3, BSG, BEST1, PDCD6, SERINC1, TNFRSF14, CHGB, ARVCF, STAM, TFIP11,
IL1RAPL1, LRCH4, PHF7, SEPTIN5, ICAM5, SPAG8, SCCPDH, CPTP, ADIPOR1, RUNDC3A, TRAPPC9, ABCC10, TMEM35A, MAGEA9B, GNA12, ZBTB44, RFX3, GRM6, ETV5, GPATCH1, PSMD13, GSTA1, ARID5B, SHISAL1, ACOT7,
INKA2, SPATA7, EPB41L1, OPLAH, NR5A2, CPLX3, DLX4, TAGLN, DOHH, RNF13, MAP2K2, NPL, PRX, ELAPOR1, SMARCD3, ZNRD2, PRPF4, ZNF10, TBX4, LGI2, SENP5, ALX3, VAMP3, ATP6V1F, GTF2B

Decreased expression (1000):
DDIT4, CCNA2, SLC35F2, C1QBP, FOXM1, KRT14, KIF4A, CDC25B, HMGB2, CDC20, KIF14, LPGAT1, PLK1, KIF20A, UBE2C, MSN, CCNB2, PCBD1, SUV39H1, CDK1, ADI1, NFKBIA, MYC, ELOVL6, ASPM,
FABP5, DLGAP5, HSPB1, TCERG1, MAD2L1, KIF11, BIRC5, KEAP1, POLE2, HMMR, TOP2A, DEK, MICALL1, BASP1, DCTD, SPAG7, NUP85, PRC1, DEPDC1, SQOR, TMEM109, TTK, CDK4, ZWINT, TACC3,
TPX2, AURKA, SORBS3, HJURP, TSEN2, MSRA, PFN1, CDCA3, ISOC1, FXN, MYBL2, CENPA, MRPL12, PGM1, PBK, SYPL1, STMN1, NUSAP1, INPP1, CKS1B, BLCAP, SYNE2, PSMB6, MGST2, MAK16,
SPC25, MCM3, NFKB1, CDCA8, TLCD3A, TIMM9, MELK, LMNB1, DCK, ACOT9, ABCE1, NCAPH, MRPS7, MKI67, H2AZ1, INPP4B, PIMREG, HNRNPA2B1, FHL2, VBP1, FGFBP1, PYGL, EXOSC8, ATF5, BAG3,
ANP32B, NDC80, KIF23, CCNB1, ASCC3, HNRNPM, S100A8, IRAK1, HOXA10, HMGB1, NSMAF, TM9SF3, SESN1, MLLT11, RFX7, RACGAP1, SHCBP1, HSPD1, NMI, ANKRD10, BID, MORC3, MRPL58, ADH5, PPRC1,
ANXA7, CHEK1, FBXO5, RAN, NOP16, ERCC6L, PHF2, MAP4K4, SNRPE, ZNF274, PUF60, SMAGP, SPDL1, PSMB8, PALB2, KIF15, TRIP13, FASN, PTTG1, FOSL1, TGFBR2, MRPL3, ACOD1, ANXA1, FANCI,
MRPL15, PCLAF, CNBP, TSPAN4, SPRY2, YEATS4, SMC4, CEP55, CDKN3, NETO2, PPP1R14B, SRSF2, CHEK2, DNAJC9, NEK2, KIF18B, PRPF38B, GAR1, KRT5, GTSE1, MCM5, YAF2, FLOT2, CLPX, POLA2,
NEIL3, SCRN1, CDCA4, PCF11, HNRNPAB, MCRS1, PSMG1, CD81, YKT6, STAT6, PMF1-BGLAP, HOXA10-HOXA9, PUS1, CTSL, IGFBP7, CKAP2, PSMC6, SMPD4, BORA, TFDP1, HOXA5, HDGFL3, NCAPG2, TNIP1, KIF18A,
TMEM267, NNT, SNRPA, HNRNPA3, PLOD3, CKS2, ALDH3A1, TUBB6, ENOPH1, HSPE1, IARS1, AURKB, TMPO, HADH, DHRS7, SLC25A13, HDAC2, GPSM2, VANGL1, SRMS, RAD23B, PTPN9, HMGN2, XPO1, UQCR10,
ARHGEF5, CLN6, WDR82, UPP1, NRIP1, CDK2AP1, COL17A1, MZT2B, ECT2, ARHGDIB, LBR, DBF4, GINS1, TROAP, PPP3CC, AIMP2, BAZ1A, OXCT1, ERO1A, ITGAE, GFUS, IGFBP6, PTGES3, AIMP1, CSK,
PGAM4, MBNL1, ANP32E, CEBPD, MRPL24, REV1, RRM2, VRK1, TMSB4X, CCDC59, TSKU, BARD1, SKA1, NUCKS1, SRSF3, MZT2A, ZCCHC10, SNRPF, PSMA3, GEMIN4, TEAD4, MMP14, SNRPG, IRX4, NIT2,
DNMT1, CENPU, MRPL23, MIS18A, CENPM, GSTO1, SERPINH1, EFHD2, MCM9, FIS1, PSMD14, PLP2, CDK7, TDP1, S100A6, KRT6A, HNRNPH3, CTPS2, NCAPG, SMNDC1, ST20-MTHFS, COTL1, RPN1, WDR43, GTPBP8,
PRDX4, PPP2R2A, BCHE, IFI16, SENP6, LRP10, PSMA4, RRAS2, ARPP19, METTL1, SOAT2, RYR1, RBMX, SNRPA1, HNRNPD, MSL2, FEN1, SUCLG2, RBM14-RBM4, HMGN1, NHP2, IVL, BANF1, INAVA, EIF4E,
CAPN2, MARCHF7, LSM5, PPP4R1, NSD2, CDK6, TIMCC, RBX1, TEX10, NUP42, SPRR1A, CENPN, EIF5, NAT10, FERMT1, MPZL2, MMADHC, HNRNPF, MCM7, TPBG, HOXA7, ANXA3, WTAP, BUB1, BRCA1,
SINHCAF, UCHL5, COL4A6, NOP14, KANK1, CTAGE8, TRA2B, DKC1, CMPK1, FIRRM, IFITM3, REEP4, RBMS1, MRPL11, SPAG5, TRMT5, DTYMK, MCMBP, CTPS1, ZNF282, LSM3, PARPBP, TIPIN, ATG3, PDLIM2,
CRTAP, STAG2, PHF11, IL1A, ANAPC1, WEE1, PTPN20, TNNI2, SNRNP40, IFRD2, ATAD2B, GEMIN2, NPM3, DSN1, ARPC1B, SP3, HAT1, CTDNEP1, HSPA8, NDUFB2, DCAF17, MTHFD1, MTHFD2L, MINDY1, ZWILCH,
MRPS16, SREK1, DCLRE1A, RCC1, FAM216A, HNRNPK, PPARG, NUP54, ARL6IP1, MTPAP, KIFC1, VRK2, GLOD4, SPRR1B, CRYZ, SPINK5, PAICS, TIMM23, COQ2, FBXO17, METTL4, TRIP6, GJB5, PCNA, SYNCRIP,
RMI1, ZBTB38, MED28, RAB5A, PLK4, TPM3, ALCAM, PUS7L, LRIG1, PON2, PFAS, CBLL1, METTL8, SLC39A1, RCN1, TSPAN14, CCT3, CASP3, ERH, CENPF, MRPL19, AK6, PKP3, PPP1R8, RBL1,
UBE2D3, METTL9, RPL36AL, EMG1, PRMT1, SRSF7, USP1, CLIP1, ZYX, NIBAN1, NUDT15, NDUFC1, FNBP4, SNCA, CNOT9, ESRP2, S100A2, APOBEC3A_B, HNRNPDL, ACTN1, HOXB9, MRPL9, SLC3A2, OIP5, ASF1B,
TMEM11, PRPS2, UTP20, TSPAN6, BCAP29, NR3C1, MATR3, AKAP8, TMEM243, ENG, PDGFA, IMP4, CD320, RIOX2, TXNDC9, UBE2E1, BMAL2, CDC25C, APIP, CDC42SE1, THOC7, SIAH2, WDR1, POGK, RAB38,
TMOD3, RRN3, KLF2, LOC102724594, ZMYND11, CDKN1B, MCM6, COX6A2, MYOZ1, GGH, ATAD2, ARHGDIA, ARHGAP11A, COL4A5, CNDP2, TACC2, MRPS2, PTMA, PCBP1, KRT15, NMU, POLE3, PSMA1, CTSC, SET,
CCT4, CCDC86, SLTM, DCPS, GINS2, DPH2, SEPTIN9, VDAC1, GTPBP6, NME1, CBX3, JADE2, CXCL1, CDT1, PAGR1, MGMT, HPRT1, TIMM13, AMMECR1, PPA2, ALG5, DONSON, UCK2, HERC6, ANAPC10,
CBR3, PLEK2, POLR3E, CNIH4, MANEA, LSM2, CYREN, NUP37, APOBEC3C, WDR12, TRMT11, HMGN4, NCKAP1, FASTKD1, OGFRL1, MYH6, MAPK1IP1L, LRRC41, PRCC, SFRP1, CCNF, ANK3, DDB2, KRCC1, TMX1,
DARS1, EMC6, CAPN15, PRKX, RAB33B, PTK6, MAPKAPK5, CCT8, SLK, RAD51AP1, PTPN13, ACKR1, MACROH2A2, ANKRD2, DNM1L, VWF, TUBGCP3, COL4A2, CTCF, NIP7, GNL3, DHFR, UGGT1, CENPE, STX17,
MAT2B, HMGA2, RBPMS, SRSF4, RAB25, ITGA6, PARP2, TRIM22, LTBR, ERAP2, MRPS35, DERA, RAB27A, SYNM, LY6E, IL4R, USP3, ECPAS, WDR74, RANGRF, IL1RN, PGAM2, CSE1L, ELP5, CCNC,
UBA3, PSAT1, GRID1, DTL, KRT13, IDE, NOC3L, USP7, DDX56, SULT1E1, DAZAP1, RBM10, REEP5, AP2B1, TLK1, RXYLT1, SLC7A1, SMAD3, NME4, PROCR, USP12, BRIX1, CMTM6, DDX54, CBFB,
TK1, WDHD1, IL18, SLC43A3, RFC3, YWHAH, GADD45GIP1, TWF1, MYOT, CBX5, TMEM35B, ERBB2, ELOF1, ADGRA3, GMFB, LOC128966597, SMC5, BHLHE40, GCFC2, PUM3, LAMC1, MRTO4, TNIP2, SEPHS1, SMYD5,
CUTC, RWDD3, ZKSCAN2, BUB3, PRKCH, ANP32A, LYPLA1, CUL1, CSRP3, RIPOR1, RBM7, DNAJC15, PLSCR1, SETD1B, RNF146, PTPN3, FBXL4, RCC1L, CCT7, RAB35, IRF2, SNX5, IPO5, CEBPG, LAMB3,
FKBP10, CCT6A, SPTLC1, POLR2D, CLCA2, GPR87, SRP72, GART, YARS2, HOXA1, ATP5MC3, GMPPB, COA3, PHKA1, ASB9, MYL11, CACYBP, RNPEP, CDH10, POLK, MYH2, INTS6, ELAC2, HINT1, TP53I3,
MCM10, AKR1D1, ST6GALNAC2, KDM3B, PUDP, GABPA, HOXA11, HDDC2, KRABD4, PDSS1, BCS1L, KRR1, PITPNB, MRPL39, RAP2C, TJP2, FJX1, PDS5A, NDUFAF4, ELF4, ACOT2, PTBP1, AHNAK, DDX39A, TOR4A,
HAUS4, LARP7, NUP133, ARPC3, C2CD5, SLC35D2, PA2G4, H2AX, CYCS, TGDS, ETS2, GUF1, LSM6, TXNDC15, RPIA, CCDC90B, UFC1, PLPPR1, IFITM2, PARVB, SLURP1, NT5DC2, TAF9B, BAZ2B, CPSF6,
PRKAG2, RAI1, MOGAT1, CD58, SPCS3, ANXA2, ZFAND1, ATIC, CASQ2, GPD2, CDC123, DEAF1, TCOF1, SH2D4A, RAPGEFL1, HSPH1, ATRIP, PMEPA1, LARP1, ADORA2B, KPNA2, MCUB, GINS3, ARAP2, PSRC1,
ZFYVE21, BNC1, CASC3, LAMTOR3, SRP9, C1GALT1C1, PLP1, PACSIN3, SHMT1, CDC42, ZZZ3, PMCH, UIMC1, RHOA, LOC124905557, PISD, TFAM, TNKS2, HAUS7, EEF1AKMT3, PCNT, ECHDC1, TYMS, CDC25A, FSCN1,
RPP30, MED4, UBA2, TOP2B, FCER1A, EPHA2, MYF6, AQP3, CCDC88C, NEDD4, UBE2K, CCT2, TARBP2, ADGRB3, TTC19, TRMT13, MOB4, POMK, ZNF207, IBTK, ARHGEF2, FSTL1, MOGAT2, HLA-DRB4, KCTD9,
MYL2, PTPRZ1, NUP62, TMEM33, FUS, TVP23B, NDC1, BUB1B-PAK6, PPP3R1, RPL3L, LXN, PNPO, ZNF185, AVEN, CCT5, DIMT1, NUDT1, HOXB2, UXT, RRM1, TOMM6, CRYAB, ERLIN1, FABP4, MTMR2,
NT5C, PRRG4, MTARC1, RFWD3, MANSC1, BCLAF1, CRYBG1, FKBP11, MRPS18B, SNRPD2, NME2, PIR, SLN, SLC25A15, IGFBP4, U2SURP, PMM2, GPN1, TMBIM1, ITGB4, LAMB1, VOPP1, ASAP2, PMS1, ADAMTS3,
CHIC2, PAXIP1, ELOVL1, EPHA1, IFIT5, GPX3, SSRP1, DCTPP1, SSH3, GNG12, NCS1, SLC25A2, SSBP1, SPPL2A, ZBTB16, URGCP, IL36G, IFNGR2, ADGRE5, ANKRD17, TRIM58, SVIL, METTL16, NUBP2, DIAPH1,
ZC3H7A, ZNF32, YBX3, U2AF2, URM1, SNUPN, AUNIP, TRDN, CNTLN, RBM39, HNRNPA1, UMPS, DSG1, MST1R, SACM1L, SPRR3, FOXJ2, HIPK3, NOL8, POU5F1, PLSCR3, FFAR2, HIRIP3, SRC, RPA3,
MYH7, UGT2B10, COL4A1, PRKAA1, NLE1, MRPL18, PCIF1, DNAAF5, SRPRB, CSTF3, CAPZA1, CAPNS1, KLF5, POLR3D, PNO1, KPNA4, PRMT5, ADCY8, RDX, TMSB15C, MRPL46, ARF6, KPNB1, VPREB3, YTHDF2,
MPRIP, PTGES, BAX, NCK1, MRPL42, HOXA2, FXYD5, TIA1, CSTA, HEATR3, DHX15, RFC5, UQCRFS1, HIGD1A, RAB11A, MYO5C, CFLAR, RCHY1, MDFI, NT5E, TMED3, FASTKD2, SH3TC1, CTSG, S100A11
